Organism: Homo sapiens
Source: BioGRID ORCS
Library: Avana (CRISPRn, knockout, Cas9)
Format: Pool, negative selection
Genes scored: 2421
Analysis: STARS
Hit criterion: Score.2 (FDR) < 0.1
Study: Doench JG (2016), PMID 26780180

Hits (756):
RPL9, RPL34, FARSB, DUX4L7, DUX4L4, DUX4L3, DUX4L1, SUMO2, RAN, SRBD1, RPS8, POLR2L, RPL4, SLU7, RPSA, NARS1, THOC2, EIF4A1, POLR2I, RPL11, WDR3, PRPF19, RPS4X, SMU1, TUBB,
DYNLRB1, SRSF3, ATR, RPL10A, PSMA7, CPSF3, WEE1, SNRNP200, TXNL4A, RPL14, RPS11, EEF1A1, ZRSR2, AARS1, SNW1, HSPD1, RPL17-C18orf32, RPL17, AP2M1, RPL32, POLR2J2, POLR2J, POLR2J3, SNRPF, RPL5,
WDR18, SRSF7, TPR, ALG13, INTS9, IPO9, NAE1, HSPE1, KPNB1, CCT4, CDC16, LARS1, RPL10, CTPS1, NFS1, RPS3A, HAUS3, 10896, SAE1, ATP1A1, DONSON, POLE2, TBC1D3G, TBC1D3, TBC1D3H,
TBC1D3C, GTPBP4, NMD3, VRK1, CHEK1, RPP21, DBR1, AGAP4, DNAJC9, RPL19, RPL23A, CDC45, MMS22L, UBE2M, POLR3A, H2AC19, H2AC18, MRPL2, SDHC, FCF1, GAPDH, PSMD14, KRT8, NPIPA2, NPIPA3,
NPIPA1, RPL18, WDR43, SUPT16H, ST20, RABGGTB, HAUS5, RBBP4, SOX10, PKD1L1-AS1, CPSF2, EIF1AX, USP5, UTP4, COPG1, CCT5, INTS6, SARS1, SNRPD1, AMD1, EXOSC8, STRAP, RUVBL1, ATP6V1B2, GEMIN6,
KIF18A, RPLP0, RPS6, RRM1, RPS13, SF3A3, RPL24, NDC80, ZNF676, MRTO4, RPS15A, TOP2A, UTP15, PPP2R3C, CHMP2A, CDK7, SF3B3, DKC1, PSMA1, AIRIM, BUD31, DPAGT1, LRR1, CSE1L, RPS10,
PSMB3, HNRNPH1, PSMC1, GUK1, ZNF728, PSMB5, PSMA3, E2F6, SS18L2, EIF3A, ABCB7, MYC, PGD, RNGTT, RPL18A, EIF1AD, PRELID3B, RUVBL2, MAK16, SRP14, TRNT1, PAFAH1B1, TOPBP1, ETF1, QRSL1,
PSMC6, LSM2, AK6, SNRPG, UBA1, DDB1, CDC5L, CDC123, RPF2, NPIPB5, PSMA2, IPO11, GTF2A2, PSMA6, TINF2, RPS9, SF3B4, AFG2A, OR5AS1, MASTL, SDHB, RPL6, RBM25, PGK1, DAP3,
NPIPA5, LYRM4, NOC3L, POLR3H, XRN2, NPM1, MRPL35, HDAC3, RPS3, ACTR1A, SBDS, PRPF38A, DYNC1H1, XRCC5, PHF5A, TAF6, RPL37, ACTR10, PPIL4, RPS18, DTL, ORC6, RAD9A, GOLGA6L1, RPL12,
PSMG2, HINFP, HSPE1-MOB4, TARS1, NCAPG, CENPI, NIP7, RAC1, CIAO3, GGPS1, RRN3, SNU13, YRDC, PFDN2, RPS2, POLR1B, SF1, EARS2, TLK2, CDK1, COPB2, PDRG1, RPL29, NOP58, PSMD1,
PRELID1, CENPK, XRCC3, FAU, U2AF1, COPB1, SPC24, SMC4, VMP1, FAM133B, GEMIN5, ESPL1, EMC3, BMS1, PSMA5, USP17L30, USP17L20, USP17L26, USP17L27, USP17L24, USP17L29, USP17L28, USP17L25, USP17L22, USP17L17,
USP17L11, USP17L19, USP17L18, YARS2, XRCC6, PPME1, COXFA4, SOD1, ODR4, TSR1, DYNC2LI1, BRD2, SACM1L, RPL3, ISCU, HMGCS1, HCFC1, SAR1B, NUP35, ATP6V0C, EIF3E, UQCRC2, POLR1A, PAK1IP1, GPN2,
SEPHS2, RIOK1, RPL7, CKAP5, KIF11, RFC2, ZRANB2, TTC27, CDC7, CIAO1, PFDN6, PRC1, TIMELESS, HSPA9, ZNG1F, EIF4A3, RGPD8, TRIAP1, RACK1, XRN1, ECD, IMP4, NCAPD3, NMNAT1, CCT3,
RPS24, SPC25, ZCRB1, TIGD1, NPIPA8, NPIPA7, SMG1, RFC4, BRIX1, PPWD1, BYSL, ZNF117, NLE1, CENPW, TPI1, RFC3, PKM, MCM7, MTPAP, CWC22, OSGEP, AFG2B, GMPS, RAD17, ATP6V1F,
CDC20, GRWD1, RPLP2, SKA1, KIF23, CTCF, WDR82, HSCB, PSMD7, EIF2S1, RPS12, NUP43, RNMT, UBE2V1, RPIA, FNTB, CHMP4B, CCT2, CCDC152, LAMTOR3, JAZF1, POLR2G, PRORP, ARRDC1-AS1, GINS1,
WDR74, POLR2D, SHQ1, RPS26, EIF2S3, LCMT1, RPS27, FEN1, SNAPC5, POLE, ACTR2, PCID2, LUC7L3, UMPS, CNIH4, ELP3, NSF, TUBG1, DDX42, MPHOSPH10, HAUS7, EFTUD2, COPS2, ACTL6A, OR2W1,
EIF2B3, SULT1E1, ERH, NOL9, 9142, KNTC1, SAXO2, ARL2, MRPL43, PRPF8, TFRC, EEF2, HSPA5, DHX33, ANKLE2, MIS18BP1, HAUS1, SMC5, PPIAL4D, LTO1, NUP54, RARS2, LSM6, TSR2, EIF5,
STARD4, RPS20, NELFB, ORC4, CDC73, URB2, ANAPC4, TMA16, B3GALNT2, SLIRP-OT1, SCFD1, PPAT, NAA25, RPS15, POLD3, PRMT5, ATP6V1E1, CDAN1, PSMG1, NBPF11, BIRC5, RPL15, UTP3, NUBP1, GTF2B,
ZBTB35, CCT6A, NUTF2, VPS25, GMNN, MCM6, GINS2, TRRAP, BUB3, EIF3CL, SF3A1, DCTN5, IARS1, TAS2R46, VARS1, SKP1, NBPF15, RPS5, CYC1, M6PR, IPO7, RPS19, WDR75, IL12RB2, TAF1C,
GOLGA8K, GOLGA8J, ECT2, DLGAP5, TPRKB, MRPS10, GART, ZNF519, RPL35, RPL7A, MARS2, CAPZB, KIF14, CENPN, PNPT1, RPL31, PES1, SNRPC, CINP, PTK2, RPS14, ATP2A2, HYOU1, CHD4, POTEB3,
POTEB2, ACO2, DCLRE1B, TARDBP, BRF2, POLR2C, ANKRD20A1, ANKRD20A3P, ANKRD20A2P, ANKRD20A4P, NSA2, HSPA8, GPN1, TUT1, CYCS, RBM22, NUDT21, NEDD8, RRS1, RPP40, C3orf38, TTK, PPIA, CRCP, GLRX5,
MIX23, UBE3D, PSMD4, FAM86B1, FABP5, MBTPS1, SMC2, RBBP6, FBL, THOC1, SF3A2, TAS2R50, SNAPC4, PTPRC, UBE2D3, MTBP, DOHH, DCTN6, BRCA1, SON, SPDYE2, INTS3, RRM2, SENP6, HNRNPL,
SPDYE2B, PLK1, RPL8, ELP5, RAP1B, RPS25, CENPCP1, GABPA, UBE2L3, ATP6AP2, PAICS, RRP12, H3C13, RSL24D1, RPS29, WDR55, HNRNPC, DHPS, ST13, ANAPC2, PPP4C, DDX46, POU5F1B, GTF2H2, GTF2H2C,
LIMS1, TBCE, CDCA8, DDX11, PSMB4, POLR2A, COPZ1, TATDN1, STX18, ITGAV, AQP7, SNRPA1, WNK1, PLK4, BARD1, EIF3B, OSTC, CCND1, SRP68, TOP3A, PTPMT1, CPSF4, COPA, WDHD1, GTF2H4,
DENND2C, NUP50, RNPC3, RAD21, PLA2G10, CHMP7, SMC3, DYNC1I2, RPS28, ING3, PDZD9, MAT2A, IPPK, SEC13, DDX49, KARS1, NCAPG2, SMARCA5, DUT, RPS23, ERVW-1, SF3B1, EIF4E, MIPOL1, VCP,
CLTC, RPL23, HUS1, MAD2L2, TBCA, PPIAL4A, PPIAL4C, AHCTF1, RAE1, PLRG1, GOLGA6L6, GYG2, DAD1, OGT, MRPL13, DTYMK, ATP6AP1, ARFRP1, SRSF2, GNPDA2, HSPA14, 729574, SYS1, VMA12, TBC1D3B,
TANGO6, NBPF10, EIF5B, CHAF1B, XRCC4, MDN1, RPL21, DDX23, DPY19L4, USP17L21, USP17L5, USP17L12, KRABD5, TICRR, CACTIN, RPA3, PSMC3, TUBGCP4, PSMD12, RBBP8, SRP9, RPL41, TTI1, EXOSC7, LETM1,
TAS2R10, CAD, PFDN1, BANF1, ALG11, RPAP2, CHMP5, ENO1, MRPL45, ZMAT2, CHAF1A, DHX37, NOB1, PSMB6, TBC1D3F, NAPA, FERMT2, XPO1, CDC42, NUP133, PRRC2C, ATP6V1A, DDX10, INTS4, ZNHIT2,
ISY1, ZNF626, XAB2, GOLGA6L10, WDR46, MRE11, TSC2, ZNG1C, PWP2, SRP54, CDC27, RGPD6, RGPD5, ADSS2, PSMD2, SNRNP25, AIDA, EXOSC4, WDR12, RPL13A, PCBP1, GULP1, RPA2, SNRPE, PPP2R1A,
SF3B5, ARMC7, ARL2BP, RCC1, NOP56, EIF2S2, UROD, CARS1, DDX24, PSMB7, SPIN2A, CDC37, CLEC2B, ELF2, AP2S1, POLR2E, UNC50, TBCB, DDX54, RPE, ZMAT1, SUMO4, ALDOA, TIMM9, NUP205,
ZNF790, H2BC15, YARS1, IARS2, ZNF254, ANAPC1

Screen: Cell-essential genes in A-375
Negative selection screen with the Avana library screened in lentiCRISPRv2 (A-375 cells; STARS analysis at FDR < 10%).
Cells: A-375 (Melanoma Cell Line)
Setup: Timecourse, 3 Weeks
Phenotype: cell proliferation
